# DYRK1A knockdown 96h PC3

Organism: Homo sapiens
Source: Enrichr library L1000 Kinase and GPCR Perturbations
Set type: genes differentially expressed after knockdown, knockout, mutation or overexpression of the named gene
Resource: https://clue.io/

Up-regulated or higher (300):
ACTG1, ADAM20, ADAM7, ADAMTS20, ADAMTSL4, ADCY9, ADRA1A, AMBP, AMELY, ANKMY1, ANKRD49, APBA1, ARAF, ASIC3, ASMTL-AS1, ATG10, ATP1B4, ATXN3L, BPNT1, BRD7P3, BRS3, C2orf42, C2orf72, CACNA1I, CAMKV,
CCDC30, CCIN, CEP85, CETN1, CFAP70, CFAP74, CLCN2, CLEC4E, CLEC4M, CLN8, CNKSR2, CNTN5, CNTNAP3B, COLEC10, COX10, CPNE6, CRYBB3, CRYBG2, CSNK1G1, CXXC1, CYLC1, CYP2R1, DCAF1, DCAF4, DCLK2,
DDX11, DDX4, DGCR5, DIAPH2-AS1, DICER1, DKFZP434C153, DLGAP1, DLGAP2, DMRT1, DRICH1, DTNB, EFR3B, EMSY, EPB41L5, EPHA5, EXTL1, F2RL3, FAM135A, FAM182B, FAM186A, FAM204A, FAM224A, FAM66D, FAN1, FBXO22,
FCAR, FLJ11292, FOXD2, FXYD7, FZD5, GABRA3, GARNL3, GAS8-AS1, GCNT4, GLP2R, GNAI3, GNAT2, GNPTAB, GP6, GPR12, GPR157, GPS2, GRIP1, GSN-AS1, GTPBP1, GTPBP10, HCG4B, HCN4, HCRTR2, HECW1,
HEYL, HOXA2, HRH4, HTR1A, ICAM5, IFNA10, IFNA7, IFNW1, IGH, IKZF2, INE1, INKA2, KANK1, KCNAB2, KCNV2, KIAA0509, KIF25-AS1, KIR3DX1, KNL1, KRT38, KRTAP2-4, LCAT, LINC00474, LINC00837, LMAN1L,
LOC441601, LOC644450, LOC647070, LOC730227, LOC92249, LPAL2, LRIT1, LRRC37BP1, LUZP1, LYPLA2P1, MAGEB4, MAPK4, MAU2, MCF2, MED12, MFAP3L, MGC13053, MINK1, MLLT10, MPL, MPP3, MS4A5, MTOR, MYCT1, NBR2,
NDUFAF5, NEUROG3, NIPAL3, NLRP3, NMBR, NOL10, NPFFR1, NPHP4, NPVF, NSD3, NYX, OPN1SW, OR10H3, OR1E1, OR1F1, OR52A1, OR7A10, OR7C1, PAX1, PCDH11X, PDE12, PDHA1, PEX26, PHAF1, PIAS1,
PIK3R5, PLSCR2, PMFBP1, POFUT2, POLDIP3, POLR2J4, PPBPP2, PPEF2, PPIAL4A, PPP1R3A, PPP4R2, PRO2964, PROP1, PRPS1L1, PRX, PSG11, PSG2, PSG3, PSORS1C1, PTGIR, PTPRJ, QSER1, RAB40AL, RAB6B, RAP2B,
RARS2, RBMXL2, RBPJL, RFPL1, RFPL2, RFPL3, RFX3, RGS12, RGSL1, RNPS1, RPA4, RPL22, RPS16, RPS28, RPS2P45, RRH, RUNX2, SCN11A, SCN8A, SERF2, SHFL, SIGLEC6, SIM1, SLC25A30, SLC30A4,
SLC35H1, SLC66A3, SLC9A3, SMIM2, SNAPC5, SNX13, SNX29, SOS2, SP2, SPACA1, SPICE1, SPN, SPO11, SPTBN5, SUGP1, SYN3, SYNGR4, SYT12, TAAR5, TAF1, TAS2R14, TAS2R16, TAS2R8, TAS2R9, TBL1Y,
TBX1, TBX4, TESK1, TEX11, TEX12, TEX41, TFIP11, THAP9, THPO, TIMM8A, TMLHE, TOP3A, TPT1, TRGV5, TRIM10, TRIM66, TROAP, TRPV5, TSBP1, TSKS, TTTY2, TULP2, UBC, UBQLN3, USP2,
WDR62, WDTC1, WNT6, WSCD2, ZBTB3, ZBTB5, ZFR2, ZKSCAN8, ZNF142, ZNF157, ZNF235, ZNF257, ZNF287, ZNF471, ZNF473, ZNF518A, ZNF549, ZNF550, ZNF613, ZNF639, ZNF671, ZNF695, ZNF749, ZPBP, ZSWIM1

Down-regulated or lower (300):
RPS6KA6 MTFR1 CDK3 SEMA6C TBR1 CRYGC SEC24D ADRA1D GHSR PNPLA2 MGAT3 S100G LRRC41 BMP1 LAP3 TULP1 TRIM32 BTN1A1 KCNA6 ARFIP2 HNF4A RFC5 KIR2DL3 H2BC11 KIF1C
KIAA0586 IQCK SLC12A4 MTMR8 TNXB GTF3C3 NKX6-1 MYO15A KCNC4 MAG MAK EFNA2 MYOD1 PPIL6 GUCY2F KRT33A TRIM3 GPR21 OR1A1 SPEF1 HES2 BMP15 ZBTB35 PAX5 CNOT4
ZBTB7B PHEX VAV2 PDLIM4 TSNAXIP1 MVD ELOA2 MBTPS2 OPRD1 ROCK1 DAB1 DNALI1 DRD3 PCDHB17P SLC8B1 GOLGA8G SGCD ANKRD53 DRC3 ABCA7 TREH JPH3 NDST1 ANGPT4 DNAI2
FCGR1A PYGO1 DLEC1 NRDE2 SLC19A4P PARP2 ITFG2 KRT35 ASCC3 H4C1 SLC49A3 CHD9 TACR3 STAMBPL1 C10orf95 HCRTR1 MYBPC3 H2AC13 GFRA2 PTGER3 NEUROG2 PIGO SP4 SHANK1 BTN2A2
ITGB1BP1 SHH GRIN2D OR10C1 GSC2 TSGA10 SENP3 XCR1 SLC8A1 AFDN ST8SIA2 ERC2-IT1 FAM3C FKRP VPS53 TLR8 PLA2G2F ZNF821 TRIP11 POU6F2 MAP3K13 PREX2 MYO7A ASIC2 RTEL1
MVK GPR135 MTHFR NEU3 SIGLEC7 HEATR1 ARR3 ST6GALNAC4 YTHDC2 SSTR1 CFAP68 EEF1B2 ZNF484 COQ8B PHTF1 THAP3 ZNF37BP ZNF254 GDF9 DOK1 TAAR3P CADPS OR2W1 NPBWR2 BRF1
FOXL1 CEACAM3 PCYT1A CADM4 MLLT1 SPATA31F2P GPR85 PDC FGF5 KRT19 ZNF440 ARSA VAMP5 NRP2 SOX1 SP140 FZR1 LILRA3 MAN1A2 AVPR2 CRY2 DENND6B ANP32CP SNPH TACR1
GIPR KCNA2 BCKDK ABCC8 TSEN34 TNN TNK1 PLCB2 GRIN2B GUCA1B CHPF2 MR1 FPGS LLGL1 SLC4A7 YY2 SMR3A LOC729799 CNIH3 MLNR CRHR1 CXCR5 SIGLEC5 RAVER2 PNMA3
ETV2 CMA1 NECTIN1 TOM1L2 PPP1CC TLX2 ZIM2 PTGES2 SLC28A2 FKBP15 GPR4 LRRC75B CRACDL IL17RC CLCF1 KIR2DL1 MORC1 FAM13C VEZT APBB1 BMP3 C3orf36 PPP5C SIGLEC8 TEX13A
GNAT3 CCDC57 CACNB1 LIPE AFF3 CNR2 MSH4 HTR7P1 ZBTB25 LOC100131532 GFRA4 FSCN2 PCYT1B TONSL BMP8A PLA2R1 ELOVL5 ZNF343 WASHC5 ZNF221 GPR68 GBX2 LAMA1 MTMR10 ABCC9
POU4F3 PRKN JAK3 FGF16 ZNF460 PFKFB4 ANK2 AP4E1 ATP8B3 SAMD4B TIAL1 SRPK3 SEPTIN9 GNG13 NTF3 GUCY1B2 MAPRE3 TRADD PDX1 SCNN1D CHRNA5 SRCAP SMG7-AS1 IDH1 ATP6V0A2
FOXN1 CHRNA4 DZIP3 ALKBH4 GATA4 SLC5A2 NALF1 KCNAB3 AHI1 PRKCG KAZALD1 LBX1 FSTL4 CDON MMP25 RABL6 TUBGCP5 KCNQ3 EXOC7 TACR2 ROM1 MBOAT7 DLD ECE1 LMBR1L
